# MB21D2

Organism: Homo sapiens
Source: CM4AI KOLF21J CRISPRi Gene Perturbation Atlas, Harmonizome

Up-regulated genes (264):
ABCB11, ACRBP, ACSM1, ACTL8, ACVR1, ADAMTS13, ADCY7, ALDH3B1, ALDOB, AP3M1, APLN, APLNR, ARFRP1, ARGLU1, BCL2L12, BEAN1, BFSP2, BGN, BTNL3, C10orf90, C11orf52, C11orf91, C12orf71, C13orf46, C7,
C8orf90, CABP5, CAND2, CAPN10, CAPN11, CAPN14, CAPZB, CBLC, CCDC121, CCDC187, CCDC38, CCDC83, CCDC9B, CFAP276, CFAP61, CGREF1, CIC, CLEC6A, COX6A2, CPA3, CXorf65, DCAF16, DCAF4L1, DDIT4L, DLL4,
DPP8, DPYSL4, DYNC2I1, DZIP1, EIF4E1B, ESAM, ESPNL, EXOC3L1, EYA3, F5, FAM153A, FAM177B, FCN3, FGL2, FNDC8, FREM3, GABPA, GALNT7, GART, GATA3, GC, GCOM1, GCSAM, GFAP, GIT2,
GLDN, GOLGA8T, GPR26, GPR35, GPR78, GREM1, GUCA2A, GUCY1A1, GYPB, H2BC3, H2BK1, H3-5, HACD3, HADH, HAL, HEPACAM, HIGD1C, HKDC1, HMGCS1, HPS4, HSD17B13, HTR3E, IGDCC4, IGFL2, IL19,
IL1B, IL2RA, IL5, IRX3, ITPKA, IZUMO1, JOSD1, KCNA6, KCNE1, KCNE4, KCNJ8, KCNJ9, KCNK3, KHDRBS2, KIF5B, KIFAP3, KLF14, KLK4, KLRF2, KRT81, LCN1, LCN10, LCN2, LCT, LEP,
LIMS3, LIPH, LIPT1, LOC107986837, LRCH3, LRG1, LRRC53, LSMEM1, LTB, LYPLA2, LYVE1, MAP2K7, MAPK11, MAS1, MCHR2, MED12L, MESP1, METRNL, MKRN2, MS4A18, MS4A6E, MSMO1, MUCL3, MYBPHL, MYO7B,
N4BP2L2, NIP7, NKPD1, NOC2L, NWD2, NXPE2, OR10A2, OR11A1, OR2F1, OR56A1, OR6B1, OVOL3, OXT, PARP10, PCDH17, PCDHA5, PDE6C, PEX1, PHF6, PLK5, PLOD1, PLPBP, PNPLA6, PODN, POF1B,
POU3F2, PPEF2, PPP1R12A, PRDM13, PRH2, PRRX1, PRSS21, PTGDS, PTGS1, RAB43, RASGEF1B, RERGL, RFESD, RGPD8, RGS12, RHOJ, RNF121, RNF148, RNF227, RPA4, RPEL1, RSPO1, RSPO3, SACK1A, SAFB2,
SCAPER, SCYL2, SDR39U1, SERPINA6, SERPINB3, SERTM1, SETD5, SH3RF2, SHOX2, SHQ1, SIDT1, SKP1, SLC12A3, SLC37A2, SLC46A3, SLC51B, SLC6A17, SLC6A3, SLC8A3, SLFN12L, SLX1A, SLX9, SOAT1, SPACA6, SPAG6,
SPDEF, SPRR2G, SSBP1, SSMEM1, STAM, SUCO, SULT2B1, SUN3, SYCP1, SYT1, SYT15, TACR2, TBC1D26, TCEA3, TEKTL1, THEMIS, THPO, TLR6, TM4SF20, TMEM179, TNFSF15, TOMM20L, TOP2B, TP63, TRPM5,
TSGA13, TUBA4B, UGT2A1, UGT2B4, UPF3B, VSIR, WWOX, ZACN, ZAR1, ZBTB12, ZBTB32, ZMIZ1, ZNF177, ZNF98
